Organism: Homo sapiens
Source: Harmonizome dataset Carcinogenome Chemical Perturbation Carcinogenicity Signatures
Set type: small molecule perturbation
Association: gene-small molecule perturbation associations by differential expression of gene following small molecule perturbation
Measurement: gene expression by L1000 assay

Increased expression (121):
TXNRD1, ABHD4, ABCB6, HMOX1, RAP1GAP, ZFP36, SQSTM1, INPP1, CBR1, KEAP1, FOSL1, MVP, AXIN1, CGRRF1, NUCB2, SFTPB, CYCS, PNKP, MAP7, CTSL, ASCC3, HSPA1A, PSMB10, ADO, STAP2,
SQOR, GPC1, GNAI1, SRC, CHN1, JADE2, TMEM50A, RFNG, NANOS3, CDPF1, PPARG, PLCB3, CHMP6, CCDC92, STX4, CIAO3, INPP4B, LCN2, MINDY1, SORBS3, ALAS1, FAH, RPS6KA1, UBQLN2, MICALL1,
KLHL21, MYC, BZW2, DNTTIP2, DFFA, SLC67A1, EIF4EBP1, TIPARP, MGAT4B, MAPKAPK2, DHRS7, ID2, GCLM, SLC75A1, PRKCD, RAB5IF, NECAP1, CDC25B, SCPEP1, ATG9A, HMG20B, HLA-DMA, TPRA1, RRAGA, STX1A,
HSD17B11, GCLC, HERC6, ZNF451, POLD4, TRAPPC3, UGT1A10, ANKRD10, COG2, MCM3, ATG3, OSGIN1, MLLT11, RGCC, RALB, NUDT9, HABP4, CRTC3, BLMH, MAPK13, NCOA6, TSKU, NPDC1, FOXRED2, HSPA1B,
SFXN3, LTBR, MCCC1, NMU, UBE2L6, LOC122526780, CDIPT, ZNF768, LOXL1, GPHRA, DGAT1, KCTD5, PEX11A, H2BC12, DCUN1D4, AARS1, ITGAE, CYTH1, TSR3, FOXJ3, GPR87

Decreased expression (125):
- PLEKHJ1 (pleckstrin homology domain containing J1)
- ZNF586 (zinc finger protein 586)
- CDC20 (cell division cycle 20)
- FGFR4 (fibroblast growth factor receptor 4)
- PSRC1 (proline and serine rich coiled-coil 1)
- TCTN1 (tectonic family member 1)
- MELK (maternal embryonic leucine zipper kinase)
- PEG10 (paternally expressed 10)
- AURKB (aurora kinase B)
- ISOC1 (isochorismatase domain containing 1)
- CDK1 (cyclin dependent kinase 1)
- UBE2C (ubiquitin conjugating enzyme E2 C)
- FDFT1 (farnesyl-diphosphate farnesyltransferase 1)
- ALDOC (aldolase, fructose-bisphosphate C)
- MYBL2 (MYB proto-oncogene like 2)
- HMGA2 (high mobility group AT-hook 2)
- PECR (peroxisomal trans-2-enoyl-CoA reductase)
- POLE2 (DNA polymerase epsilon 2, accessory subunit)
- CCNB2 (cyclin B2)
- SOAT2 (sterol O-acyltransferase 2)
- CCNA2 (cyclin A2)
- HMGCR (3-hydroxy-3-methylglutaryl-CoA reductase)
- NT5DC2 (5'-nucleotidase domain containing 2)
- STMN1 (stathmin 1)
- HMGCS1 (3-hydroxy-3-methylglutaryl-CoA synthase 1)
- PLK1 (polo like kinase 1)
- C5 (complement C5)
- IARS2 (isoleucyl-tRNA synthetase 2, mitochondrial)
- VDAC1 (voltage dependent anion channel 1)
- TOP2A (DNA topoisomerase II alpha)
- HAT1 (histone acetyltransferase 1)
- ST6GALNAC2 (ST6 N-acetylgalactosaminide alpha-2,6-sialyltransferase 2)
- POLR1A (RNA polymerase I subunit A)
- PCNA (proliferating cell nuclear antigen)
- DCK (deoxycytidine kinase)
- SMC4 (structural maintenance of chromosomes 4)
- BUB1B (BUB1 mitotic checkpoint serine/threonine kinase B)
- NUP85 (nucleoporin 85)
- KDM3A (lysine demethylase 3A)
- RFC2 (replication factor C subunit 2)
- YKT6 (YKT6 vesicular SNARE protein)
- SUV39H1 (SUV39H1 histone lysine methyltransferase)
- EPB41L2 (erythrocyte membrane protein band 4.1 like 2)
- PGAM4 (phosphoglycerate mutase family member 4)
- HERPUD1 (homocysteine inducible ER protein with ubiquitin like domain 1)
- TLR4 (toll like receptor 4)
- ZDHHC6 (zDHHC palmitoyltransferase 6)
- LDHD (lactate dehydrogenase D)
- KIF14 (kinesin family member 14)
- CHMP4B (charged multivesicular body protein 4B)
- CASP7 (caspase 7)
- PGM1 (phosphoglucomutase 1)
- S100A1 (S100 calcium binding protein A1)
- PCCB (propionyl-CoA carboxylase subunit beta)
- ENOPH1 (enolase-phosphatase 1)
- FAT1 (FAT atypical cadherin 1)
- RALA (RAS like proto-oncogene A)
- KIF4A (kinesin family member 4A)
- BIRC5 (baculoviral IAP repeat containing 5)
- ZWILCH (zwilch kinetochore protein)
- PROS1 (protein S)
- LBR (lamin B receptor)
- LGR4 (leucine rich repeat containing G protein-coupled receptor 4)
- FANCG (FA complementation group G)
- S100A4 (S100 calcium binding protein A4)
- CKS1B (CDC28 protein kinase regulatory subunit 1B)
- SERPINA5 (serpin family A member 5)
- SPTAN1 (spectrin alpha, non-erythrocytic 1)
- INTS3 (integrator complex subunit 3)
- KIF2C (kinesin family member 2C)
- TMEM97 (transmembrane protein 97)
- ZNF134 (zinc finger protein 134)
- FBXO5 (F-box protein 5)
- KIF11 (kinesin family member 11)
- PDLIM1 (PDZ and LIM domain 1)
- PEG3 (paternally expressed 3)
- IER3 (immediate early response 3)
- CDCA8 (cell division cycle associated 8)
- ERBB2 (erb-b2 receptor tyrosine kinase 2)
- KIF15 (kinesin family member 15)
- PRPF4 (pre-mRNA splicing tri-snRNP complex factor PRPF4)
- NCAPD2 (non-SMC condensin I complex subunit D2)
- ASF1B (anti-silencing function 1B histone chaperone)
- DNMT1 (DNA methyltransferase 1)
- ICAM1 (intercellular adhesion molecule 1)
- GINS2 (GINS complex subunit 2)
- HMGB2 (high mobility group box 2)
- ZWINT (ZW10 interacting kinetochore protein)
- ROBO1 (roundabout guidance receptor 1)
- CENPM (centromere protein M)
- VASH2 (vasohibin 2)
- TSPAN12 (tetraspanin 12)
- TPM1 (tropomyosin 1)
- FOS (Fos proto-oncogene, AP-1 transcription factor subunit)
- MYLK (myosin light chain kinase)
- NUDT15 (nudix hydrolase 15)
- MCM10 (minichromosome maintenance 10 replication initiation factor)
- USP1 (ubiquitin specific peptidase 1)
- MYO10 (myosin X)
- SNX11 (sorting nexin 11)
- BNIP3L (BCL2 interacting protein 3 like)
- WASHC4 (WASH complex subunit 4)
- TLE1 (TLE family member 1, transcriptional corepressor)
- MIS18A (MIS18 kinetochore protein A)
- ENO3 (enolase 3)
- MAD2L1 (mitotic arrest deficient 2 like 1)
- VAV3 (vav guanine nucleotide exchange factor 3)
- HJURP (Holliday junction recognition protein)
- DENND2D (DENN domain containing 2D)
- SCGB1D2 (secretoglobin family 1D member 2)
- CCNB1 (cyclin B1)
- RPS5 (ribosomal protein S5)
- AMBP (alpha-1-microglobulin/bikunin precursor)
- MSMO1 (methylsterol monooxygenase 1)
- SGCE (sarcoglycan epsilon)
- MSH6 (mutS homolog 6)
- HNRNPM (heterogeneous nuclear ribonucleoprotein M)
- FEN1 (flap structure-specific endonuclease 1)
- GNAI2 (G protein subunit alpha i2)
- DTL (denticleless E3 ubiquitin protein ligase adapter)
- RNF38 (ring finger protein 38)
- CNTLN (centlein)
- DSCC1 (DNA replication and sister chromatid cohesion 1)
- FRAT2 (FRAT regulator of Wnt signaling pathway 2)
- DNAJB6 (DnaJ heat shock protein family (Hsp40) member B6)

Gene list: CRCGN010_HEPG2_24H:O07
1-phenylazo-2-naphthol 40.0 um perturbation at 24 h in HEPG2 (Carcinogenome)
